Set: prochlorperazine-6975
Species: Homo sapiens
Database: Harmonizome dataset CMAP Signatures of Differentially Expressed Genes for Small Molecules
Set type: small molecule perturbation
Association: gene-small molecule associations by differential expression of gene following small molecule perturbation
Measurement: gene expression by microarray

Increased expression (97):
- CGA (glycoprotein hormones, alpha polypeptide)
- LRP5L (LDL receptor related protein 5 like (pseudogene))
- CNN1 (calponin 1)
- TRIM2 (tripartite motif containing 2)
- TMCC2 (transmembrane and coiled-coil domain family 2)
- SLIT2 (slit guidance ligand 2)
- ZNF37BP (zinc finger protein 37B, pseudogene)
- QKI (QKI, KH domain containing RNA binding)
- BCAS1 (brain enriched myelin associated protein 1)
- MZF1 (myeloid zinc finger 1)
- MED12 (mediator complex subunit 12)
- MAFF (MAF bZIP transcription factor F)
- PHLDA1 (pleckstrin homology like domain family A member 1)
- RNF126P1 (ring finger protein 126 pseudogene 1)
- H2BC17 (H2B clustered histone 17)
- SSPN (sarcospan)
- GNA15 (G protein subunit alpha 15)
- HBB (hemoglobin subunit beta)
- FASTKD2 (FASTK mitochondrial RNA regulator 2)
- NAB1 (NGFI-A binding protein 1)
- KLHL24 (kelch like family member 24)
- ZSCAN31 (zinc finger and SCAN domain containing 31)
- ZNF767P (zinc finger family member 767, pseudogene)
- CCNG2 (cyclin G2)
- LZTS3 (leucine zipper tumor suppressor family member 3)
- ADAM22 (ADAM metallopeptidase domain 22)
- LHX1 (LIM homeobox 1)
- LRRFIP1 (LRR binding FLII interacting protein 1)
- MALL (mal, T cell differentiation protein like)
- ERN2 (endoplasmic reticulum to nucleus signaling 2)
- WAS (WASP actin nucleation promoting factor)
- BMP1 (bone morphogenetic protein 1)
- HIPK2 (homeodomain interacting protein kinase 2)
- RPGRIP1L (RPGRIP1 like)
- CTNS (cystinosin, lysosomal cystine transporter)
- LAMB3 (laminin subunit beta 3)
- ZNF250 (zinc finger protein 250)
- AURKA (aurora kinase A)
- DUSP4 (dual specificity phosphatase 4)
- ZNF117 (zinc finger protein 117)
- TTLL3 (tubulin tyrosine ligase like 3)
- GSTA4 (glutathione S-transferase alpha 4)
- ERCC4 (ERCC excision repair 4, endonuclease catalytic subunit)
- LONP2 (lon peptidase 2, peroxisomal)
- GAB1 (GRB2 associated binding protein 1)
- JUN (Jun proto-oncogene, AP-1 transcription factor subunit)
- SFXN3 (sideroflexin 3)
- SQSTM1 (sequestosome 1)
- STX2 (syntaxin 2)
- AKR1C1 (aldo-keto reductase family 1 member C1)
- LPIN1 (lipin 1)
- NEURL1 (neuralized E3 ubiquitin protein ligase 1)
- SEMA4G (semaphorin 4G)
- TACC1 (transforming acidic coiled-coil containing protein 1)
- ZNF500 (zinc finger protein 500)
- RNASEH2B (ribonuclease H2 subunit B)
- SLC7A11 (solute carrier family 7 member 11)
- HYI (hydroxypyruvate isomerase (putative))
- SYBU (syntabulin)
- WIPI1 (WD repeat domain, phosphoinositide interacting 1)
- CD58 (CD58 molecule)
- RGS12 (regulator of G protein signaling 12)
- VAMP2 (vesicle associated membrane protein 2)
- TNFAIP1 (TNF alpha induced protein 1)
- AKR1C2 (aldo-keto reductase family 1 member C2)
- ITPR1 (inositol 1,4,5-trisphosphate receptor type 1)
- HNMT (histamine N-methyltransferase)
- INKA2 (inka box actin regulator 2)
- SEMA3B (semaphorin 3B)
- MTRF1L (mitochondrial translation release factor 1 like)
- OSMR (oncostatin M receptor)
- BMERB1 (bMERB domain containing 1)
- GIT1 (GIT ArfGAP 1)
- AQP3 (aquaporin 3 (Gill blood group))
- IGHM (immunoglobulin heavy constant mu)
- DRD2 (dopamine receptor D2)
- FAM110B (family with sequence similarity 110 member B)
- SRCAP (Snf2 related CREBBP activator protein)
- TAB1 (TGF-beta activated kinase 1 (MAP3K7) binding protein 1)
- RRBP1 (ribosome binding protein 1)
- BTRC (beta-transducin repeat containing E3 ubiquitin protein ligase)
- FOS (Fos proto-oncogene, AP-1 transcription factor subunit)
- RHO (rhodopsin)
- KLF6 (KLF transcription factor 6)
- HMOX1 (heme oxygenase 1)
- EGR1 (early growth response 1)
- PPP3R1 (protein phosphatase 3 regulatory subunit B, alpha)
- MED6 (mediator complex subunit 6)
- SAT1 (spermidine/spermine N1-acetyltransferase 1)
- C14orf93 (chromosome 14 open reading frame 93)
- MAPT (microtubule associated protein tau)
- IRS2 (insulin receptor substrate 2)
- ISG20 (interferon stimulated exonuclease gene 20)
- ZNF16 (zinc finger protein 16)
- TET3 (tet methylcytosine dioxygenase 3)
- MTMR3 (myotubularin related protein 3)
- CEMIP (cell migration inducing hyaluronidase 1)

Decreased expression (100):
- ADRA2C (adrenoceptor alpha 2C)
- AHCTF1 (AT-hook containing transcription factor 1)
- ARHGAP45 (Rho GTPase activating protein 45)
- ARHGEF10L (Rho guanine nucleotide exchange factor 10 like)
- ARHGEF3 (Rho guanine nucleotide exchange factor 3)
- ASB9 (ankyrin repeat and SOCS box containing 9)
- ATAD3A (ATPase family AAA domain containing 3A)
- AXIN1 (axin 1)
- BBS10 (Bardet-Biedl syndrome 10)
- BPGM (bisphosphoglycerate mutase)
- C1orf35 (chromosome 1 open reading frame 35)
- CACNG4 (calcium voltage-gated channel auxiliary subunit gamma 4)
- CAPN15 (calpain 15)
- CDC7 (cell division cycle 7)
- CENPB (centromere protein B)
- CHD8 (chromodomain helicase DNA binding protein 8)
- CHKB (choline kinase beta)
- CLSPN (claspin)
- DCUN1D2 (defective in cullin neddylation 1 domain containing 2)
- DDX43 (DEAD-box helicase 43)
- DDX54 (DEAD-box helicase 54)
- DNAJC13 (DnaJ heat shock protein family (Hsp40) member C13)
- DRC8 (dynein regulatory complex subunit 8)
- DSN1 (DSN1 component of MIS12 kinetochore complex)
- DTX4 (deltex E3 ubiquitin ligase 4)
- DUS2 (dihydrouridine synthase 2)
- EYA2 (EYA transcriptional coactivator and phosphatase 2)
- FIP1L1 (factor interacting with PAPOLA and CPSF1)
- FKBP10 (FKBP prolyl isomerase 10)
- FOXD1 (forkhead box D1)
- FZD4 (frizzled class receptor 4)
- GALT (galactose-1-phosphate uridylyltransferase)
- GATAD2A (GATA zinc finger domain containing 2A)
- GHR (growth hormone receptor)
- GPR19 (G protein-coupled receptor 19)
- GTF2A1 (general transcription factor IIA subunit 1)
- HAUS6 (HAUS augmin like complex subunit 6)
- HINFP (histone H4 transcription factor)
- HRAS (HRas proto-oncogene, GTPase)
- ILKAP (ILK associated serine/threonine phosphatase)
- IP6K1 (inositol hexakisphosphate kinase 1)
- IRAK4 (interleukin 1 receptor associated kinase 4)
- KLHL21 (kelch like family member 21)
- LINC00115 (long independently transcribed non-coding RNA 115)
- LMNB1 (lamin B1)
- LY6G5C (lymphocyte antigen 6 family member G5C)
- MAFB (MAF bZIP transcription factor B)
- MANEA (mannosidase endo-alpha)
- MATCAP2 (microtubule associated tyrosine carboxypeptidase 2)
- MBOAT2 (membrane bound glycerophospholipid O-acyltransferase 2)
- MBTPS2 (membrane bound transcription factor peptidase, site 2)
- METTL16 (methyltransferase 16, RNA N6-adenosine)
- METTL2B (methyltransferase 2B, tRNA N3-cytidine)
- METTL4 (methyltransferase 4, N6-adenosine)
- MMP9 (matrix metallopeptidase 9)
- MOCS2 (molybdenum cofactor synthesis 2)
- MORC3 (MORC family CW-type zinc finger 3)
- MXD3 (MAX dimerization protein 3)
- MYO1E (myosin IE)
- NCAM2 (neural cell adhesion molecule 2)
- NCAPH (non-SMC condensin I complex subunit H)
- NDRG4 (NDRG family member 4)
- NES (nestin)
- NOTCH1 (notch receptor 1)
- NPY5R (neuropeptide Y receptor Y5)
- OR7E156P (olfactory receptor family 7 subfamily E member 156 pseudogene)
- ORC1 (origin recognition complex subunit 1)
- ORC2 (origin recognition complex subunit 2)
- P2RY6 (pyrimidinergic receptor P2Y6)
- PADI2 (peptidyl arginine deiminase 2)
- PARD6A (par-6 family cell polarity regulator alpha)
- PEX12 (peroxisomal biogenesis factor 12)
- PGGT1B (protein geranylgeranyltransferase type I subunit beta)
- PHLDA3 (pleckstrin homology like domain family A member 3)
- PKN1 (protein kinase N1)
- PLD3 (phospholipase D family member 3)
- PRKRIP1 (PRKR interacting protein 1)
- RNASEL (ribonuclease L)
- SFT2D2 (SFT2 domain containing 2)
- SLC16A6 (solute carrier family 16 member 6)
- SLC9A2 (solute carrier family 9 member A2)
- SMARCAL1 (SNF2 related chromatin remodeling annealing helicase 1)
- SNIP1 (Smad nuclear interacting protein 1)
- SPSB1 (splA/ryanodine receptor domain and SOCS box containing 1)
- SUSD4 (sushi domain containing 4)
- SUV39H2 (SUV39H2 histone lysine methyltransferase)
- TAF15 (TATA-box binding protein associated factor 15)
- TMEM115 (transmembrane protein 115)
- TRMU (tRNA mitochondrial 2-thiouridylase)
- TSSC4 (tumor suppressing subtransferable candidate 4)
- TTC27 (tetratricopeptide repeat domain 27)
- URM1 (ubiquitin related modifier 1)
- VGF (VGF nerve growth factor inducible)
- WRAP73 (WD repeat containing, antisense to TP73)
- ZC3H3 (zinc finger CCCH-type containing 3)
- ZNF253 (zinc finger protein 253)
- ZNF254 (zinc finger protein 254)
- ZNF552 (zinc finger protein 552)
- ZNF623 (zinc finger protein 623)
- ZNF668 (zinc finger protein 668)
